CPC008 A375 24H-ncgc00165199-01-10.0
Homo sapiens, Enrichr library LINCS L1000 Chem Pert

Set type: genes differentially expressed after treatment with a drug or compound
Resource: https://clue.io/

Up-regulated or higher (90):
- ABCA1 (ATP binding cassette subfamily A member 1)
- ADAMTS8 (ADAM metallopeptidase with thrombospondin type 1 motif 8)
- AFF1 (ALF transcription elongation factor 1)
- AKAP13 (A-kinase anchoring protein 13)
- AKR1C1 (aldo-keto reductase family 1 member C1)
- ANK2 (ankyrin 2)
- ANKRD12 (ankyrin repeat domain 12)
- AP1S1 (adaptor related protein complex 1 subunit sigma 1)
- ARPP19 (cAMP regulated phosphoprotein 19)
- ASMT (acetylserotonin O-methyltransferase)
- ATN1 (atrophin 1)
- ATP2C1 (ATPase secretory pathway Ca2+ transporting 1)
- ATP5F1D (ATP synthase F1 subunit delta)
- BCL7C (BAF chromatin remodeling complex subunit BCL7C)
- CALCRL (calcitonin receptor like receptor)
- CALM1 (calmodulin 1)
- CCND2 (cyclin D2)
- CD2AP (CD2 associated protein)
- CD81 (CD81 molecule)
- CDH17 (cadherin 17)
- CDK6 (cyclin dependent kinase 6)
- CDS2 (CDP-diacylglycerol synthase 2)
- CEACAM1 (CEA cell adhesion molecule 1)
- CENPN (centromere protein N)
- CHCHD7 (coiled-coil-helix-coiled-coil-helix domain containing 7)
- CLN3 (CLN3 lysosomal/endosomal transmembrane protein, battenin)
- CYP2R1 (cytochrome P450 family 2 subfamily R member 1)
- CYP3A43 (cytochrome P450 family 3 subfamily A member 43)
- DDX17 (DEAD-box helicase 17)
- DENND5B (DENN domain containing 5B)
- DIMT1 (DIM1 rRNA methyltransferase and ribosome maturation factor)
- DLEC1 (DLEC1 cilia and flagella associated protein)
- DPF2 (double PHD fingers 2)
- DTX2 (deltex E3 ubiquitin ligase 2)
- EGF (epidermal growth factor)
- EGFR (epidermal growth factor receptor)
- EI24 (EI24 autophagy associated transmembrane protein)
- EIF2B3 (eukaryotic translation initiation factor 2B subunit gamma)
- ELOVL2 (ELOVL fatty acid elongase 2)
- EN1 (engrailed homeobox 1)
- EP300 (EP300 lysine acetyltransferase)
- EPHB2 (EPH receptor B2)
- FAM234B (family with sequence similarity 234 member B)
- FCAR (Fc alpha receptor)
- FERMT2 (FERM domain containing kindlin 2)
- FSD1 (fibronectin type III and SPRY domain containing 1)
- GHR (growth hormone receptor)
- GLI2 (GLI family zinc finger 2)
- GM2A (ganglioside GM2 activator)
- GOLGB1 (golgin B1)
- GPRASP3 (G protein-coupled receptor associated sorting protein family member 3)
- GYG2 (glycogenin 2)
- H2AX (H2A.X variant histone)
- HMBS (hydroxymethylbilane synthase)
- HS3ST3A1 (heparan sulfate-glucosamine 3-sulfotransferase 3A1)
- HUNK (hormonally up-regulated Neu-associated kinase)
- HUS1 (HUS1 checkpoint clamp component)
- IFNW1 (interferon omega 1)
- IL16 (interleukin 16)
- IMPG1 (interphotoreceptor matrix proteoglycan 1)
- INPP5B (inositol polyphosphate-5-phosphatase B)
- ISYNA1 (inositol-3-phosphate synthase 1)
- ITFG2 (integrin alpha FG-GAP repeat containing 2)
- KCNF1 (potassium voltage-gated channel modifier subfamily F member 1)
- KCNJ12 (potassium inwardly rectifying channel subfamily J member 12)
- LAP3 (leucine aminopeptidase 3)
- MFNG (MFNG O-fucosylpeptide 3-beta-N-acetylglucosaminyltransferase)
- MSX1 (msh homeobox 1)
- MTF2 (metal response element binding transcription factor 2)
- NABP1 (nucleic acid binding protein 1)
- NR0B1 (nuclear receptor subfamily 0 group B member 1)
- NR0B2 (nuclear receptor subfamily 0 group B member 2)
- OGFRL1 (opioid growth factor receptor like 1)
- P4HA2 (prolyl 4-hydroxylase subunit alpha 2)
- PCMT1 (protein-L-isoaspartate (D-aspartate) O-methyltransferase)
- PPIG (peptidylprolyl isomerase G)
- PPP6R1 (protein phosphatase 6 regulatory subunit 1)
- PSMG1 (proteasome assembly chaperone 1)
- PYY (peptide YY)
- RAD50 (RAD50 double strand break repair protein)
- ST3GAL5 (ST3 beta-galactoside alpha-2,3-sialyltransferase 5)
- SYT11 (synaptotagmin 11)
- TAF1A (TATA-box binding protein associated factor, RNA polymerase I subunit A)
- TALDO1 (transaldolase 1)
- TERF2IP (TERF2 interacting protein)
- TSR3 (TSR3 ribosome maturation factor)
- WASHC3 (WASH complex subunit 3)
- XK (X-linked Kx blood group antigen, Kell and VPS13A binding protein)
- ZNF821 (zinc finger protein 821)
- ZNF83 (zinc finger protein 83)

Down-regulated or lower (105):
- ABHD2 (abhydrolase domain containing 2, acylglycerol lipase)
- ACTL7A (actin like 7A)
- ADSS2 (adenylosuccinate synthase 2)
- AGL (amylo-alpha-1,6-glucosidase and 4-alpha-glucanotransferase)
- AKR1A1 (aldo-keto reductase family 1 member A1)
- AKT1 (AKT serine/threonine kinase 1)
- ALDH3B1 (aldehyde dehydrogenase 3 family member B1)
- ANAPC5 (anaphase promoting complex subunit 5)
- ANKHD1 (ankyrin repeat and KH domain containing 1)
- ANKRD2 (ankyrin repeat domain 2)
- AP1M2 (adaptor related protein complex 1 subunit mu 2)
- AP3S2 (adaptor related protein complex 3 subunit sigma 2)
- ARHGAP25 (Rho GTPase activating protein 25)
- ARHGAP28 (Rho GTPase activating protein 28)
- ARMH3 (armadillo like helical domain containing 3)
- ASB1 (ankyrin repeat and SOCS box containing 1)
- ASB4 (ankyrin repeat and SOCS box containing 4)
- ATG9A (autophagy related 9A)
- ATP6V1D (ATPase H+ transporting V1 subunit D)
- ATP8B2 (ATPase phospholipid transporting 8B2)
- B4GALT3 (beta-1,4-galactosyltransferase 3)
- BMAL1 (basic helix-loop-helix ARNT like 1)
- BMP7 (bone morphogenetic protein 7)
- BNC1 (basonuclin zinc finger protein 1)
- BOP1 (BOP1 ribosomal biogenesis factor)
- BSPRY (B-box and SPRY domain containing)
- C6orf62 (chromosome 6 open reading frame 62)
- CALM1 (calmodulin 1)
- CAPZB (capping actin protein of muscle Z-line subunit beta)
- CCDC33 (coiled-coil domain containing 33)
- CCDC40 (coiled-coil domain 40 molecular ruler complex subunit)
- CCHCR1 (coiled-coil alpha-helical rod protein 1)
- CCL5 (C-C motif chemokine ligand 5)
- CDK10 (cyclin dependent kinase 10)
- CDKN2D (cyclin dependent kinase inhibitor 2D)
- CDV3 (CDV3 homolog)
- CENPC (centromere protein C)
- CEP135 (centrosomal protein 135)
- CHRNA4 (cholinergic receptor nicotinic alpha 4 subunit)
- CHRNG (cholinergic receptor nicotinic gamma subunit)
- CISD1 (CDGSH iron sulfur domain 1)
- CLPP (caseinolytic mitochondrial matrix peptidase proteolytic subunit)
- COL10A1 (collagen type X alpha 1 chain)
- COL11A1 (collagen type XI alpha 1 chain)
- COL16A1 (collagen type XVI alpha 1 chain)
- COMT (catechol-O-methyltransferase)
- CPSF7 (cleavage and polyadenylation specific factor 7)
- CREB3L1 (cAMP responsive element binding protein 3 like 1)
- CTNS (cystinosin, lysosomal cystine transporter)
- DCP1A (decapping mRNA 1A)
- DENR (density regulated re-initiation and release factor)
- DHRS11 (dehydrogenase/reductase 11)
- DHRS2 (dehydrogenase/reductase 2)
- DYRK1B (dual specificity tyrosine phosphorylation regulated kinase 1B)
- ECEL1 (endothelin converting enzyme like 1)
- EHMT1 (euchromatic histone lysine methyltransferase 1)
- ELAVL4 (ELAV like RNA binding protein 4)
- EML3 (EMAP like 3)
- EPHA3 (EPH receptor A3)
- EPRS1 (glutamyl-prolyl-tRNA synthetase 1)
- ESR1 (estrogen receptor 1)
- ETF1 (eukaryotic translation termination factor 1)
- EYA2 (EYA transcriptional coactivator and phosphatase 2)
- FGFR3 (fibroblast growth factor receptor 3)
- FKBP4 (FKBP prolyl isomerase 4)
- GGA1 (golgi associated, gamma adaptin ear containing, ARF binding protein 1)
- GML (glycosylphosphatidylinositol anchored molecule like)
- GTF3A (general transcription factor IIIA)
- HFE (homeostatic iron regulator)
- HHLA1 (HHLA1 neighbor of OC90)
- HMGCS1 (3-hydroxy-3-methylglutaryl-CoA synthase 1)
- HNRNPH2 (heterogeneous nuclear ribonucleoprotein H2)
- HNRNPH3 (heterogeneous nuclear ribonucleoprotein H3)
- HSPG2 (heparan sulfate proteoglycan 2)
- IKBKB (inhibitor of nuclear factor kappa B kinase subunit beta)
- IL21R (interleukin 21 receptor)
- ITGB3BP (integrin subunit beta 3 binding protein)
- KDSR (3-ketodihydrosphingosine reductase)
- KNG1 (kininogen 1)
- NALF2 (NALCN channel auxiliary factor 2)
- OXCT1 (3-oxoacid CoA-transferase 1)
- PCM1 (pericentriolar material 1)
- PEBP1 (phosphatidylethanolamine binding protein 1)
- PIGB (phosphatidylinositol glycan anchor biosynthesis class B)
- PIN1 (peptidylprolyl cis/trans isomerase, NIMA-interacting 1)
- PKLR (pyruvate kinase L/R)
- POLE2 (DNA polymerase epsilon 2, accessory subunit)
- POLG2 (DNA polymerase gamma 2, accessory subunit)
- POP4 (POP4 ribonuclease P/MRP subunit)
- PRAF2 (PRA1 domain family member 2)
- PRDM2 (PR/SET domain 2)
- PRL (prolactin)
- PTPN1 (protein tyrosine phosphatase non-receptor type 1)
- PTPRJ (protein tyrosine phosphatase receptor type J)
- PUF60 (poly(U) binding splicing factor 60)
- RAB11FIP2 (RAB11 family interacting protein 2)
- RPL18 (ribosomal protein L18)
- RPL23AP7 (ribosomal protein L23a pseudogene 7)
- SOX11 (SRY-box transcription factor 11)
- TADA3 (transcriptional adaptor 3)
- TFDP1 (transcription factor Dp-1)
- THAP11 (THAP domain containing 11)
- TMEM267 (transmembrane protein 267)
- TOP2A (DNA topoisomerase II alpha)
- TOR1A (torsin family 1 member A)
